Organism: Homo sapiens
Source: Harmonizome dataset LINCS L1000 CMAP Signatures of Differentially Expressed Genes for Small Molecules
Set type: small molecule perturbation
Association: gene-small molecule associations by differential expression of gene following small molecule perturbation
Measurement: gene expression by L1000 assay

Increased expression (28):
VNN1, HOXA10, FZD7, EPCAM, SULT1C2, TNFRSF11B, VIM, TCIM, SLC3A1, CXCL5, RBMS1, KCTD12, NRP1, PAK1, USP6NL, ANXA1, BASP1, ENPEP, AMIGO2, EGR1, BHLHE41, DRAM1, BCL2, LTBP3, 1060P11.3,
PTHLH, GLCE, CXCL1

Decreased expression (44):
GNAS, IDI1, APOA1, PLA2G2A, SCD, PTGDS, S100A2, CTSV, HMGCS1, BCHE, FABP5, APOA2, MTSS1, GAS1, RNASE1, AEBP1, C1QA, RPIA, TTN, PALLD, SQLE, LDLR, SERPINA3, FXYD3, GLUL,
TES, TF, NUPR1, CDC20, S100P, MSH6, SERPINA5, TTR, IGHM, BEX1, DLK1, PEG3, MSMO1, DHCR24, ISLR, ALB, SERPINF1, COL9A2, SELENOP

Gene set: BRD-K25340465_OSI-930_HEPG2_24_h_0.12_um
